# CRCGN015_MCF10A_48H:D05

Organism: Homo sapiens
Source: Harmonizome dataset Carcinogenome Chemical Perturbation Carcinogenicity Signatures
Set type: small molecule perturbation
Association: gene-small molecule perturbation associations by differential expression of gene following small molecule perturbation
Measurement: gene expression by L1000 assay

fm550 perturbation at 48 h in MCF10A (Carcinogenome)

Increased expression (10):
- MAP2K5 (mitogen-activated protein kinase kinase 5)
- STAP2 (signal transducing adaptor family member 2)
- SUV39H1 (SUV39H1 histone lysine methyltransferase)
- PDIA5 (protein disulfide isomerase family A member 5)
- PACSIN3 (protein kinase C and casein kinase substrate in neurons 3)
- TMED1 (transmembrane p24 trafficking protein 1)
- ZNF589 (zinc finger protein 589)
- PKIG (cAMP-dependent protein kinase inhibitor gamma)
- WIF1 (Wnt inhibitory factor 1)
- SRFBP1 (serum response factor binding protein 1)

Decreased expression (9):
- S100A8 (S100 calcium binding protein A8)
- AKR7A2 (aldo-keto reductase family 7 member A2)
- AKR7A3 (aldo-keto reductase family 7 member A3)
- MACF1 (microtubule actin crosslinking factor 1)
- VIM (vimentin)
- MT2A (metallothionein 2A)
- EXT1 (exostosin glycosyltransferase 1)
- DNAAF5 (dynein axonemal assembly factor 5)
- PLK2 (polo like kinase 2)
